Mebhydrolin
Homo sapiens, Enrichr library LINCS L1000 Chem Pert Consensus Sigs

Set type: genes differentially expressed after treatment with a drug or compound
Resource: https://maayanlab.cloud/sigcom-lincs/#/Download

Up-regulated or higher (244):
ABCA6, ACTA2, ADAM12, ADAM19, ADCY7, ADH1B, ADIPOQ, AKR1B10, ALCAM, ALDH1A3, ALDH2, ALDH3A1, ALOX5AP, AMIGO2, ARG1, ARHGAP22, ARPC3, ASCL1, ATP2C2, ATP5MF, ATP6V1D, BICD1, CALB2, CAPRIN2, CAV2,
CAVIN3, CCDC91, CCL19, CCR7, CD164, CD1C, CD200, CD34, CD48, CD84, CDC20, CDH11, CDH2, CDV3, CEACAM6, CEBPA, CFH, CHI3L1, CLC, CLEC4A, COL15A1, COL9A2, COMP, COQ8A, CORO1A,
COX17, COXFA4L2, CSF2RB, CTSS, CTSZ, CYTIP, DACT1, DEPTOR, DHRS7, DLC1, DNAJC24, DNAJC9, DOCK10, DPYD, DRC9, DSE, EFEMP1, EIF1B, ENO2, ENPP2, EREG, ERP29, FABP4, FABP5, FBN1,
FCER1A, FCGR2B, FGF7, FIS1, FLG, FMOD, FPGS, G0S2, GAS6, GATA6, GATM, GLI2, GPR183, GTPBP8, GYG1, HAPLN1, HCLS1, HILPDA, HMGB2, HMGCS2, HOPX, HPGDS, HTATIP2, ICAM1, ID4,
IGFBP5, IGLL1, IL7, INSM1, ISOC1, ITGA4, ITGAE, ITGB2, JAM2, KCNJ8, KCTD12, KLHDC8A, LAMP3, LAMP5, LAT2, LEF1, LEPR, LGALS4, LGR4, LIMA1, LOX, LPXN, LRRN3, LTBP2, LTF,
LXN, MAGED2, MARCKS, MATN2, MDFIC, MDK, ME2, MECOM, MEOX2, MMP9, MORC4, MYCN, MYL12A, NAV3, NEK7, NFKBIB, NINJ2, NOL3, NRCAM, NT5E, P2RX4, P2RX5, PALMD, PAPSS2, PCK2,
PCNX4, PCSK5, PDCD5, PDGFRA, PDZD2, PEG3, PGAM1, PGK1, PHYH, PIGB, PKIA, PLA2G2A, PLBD1, PLCL2, PLEK2, PLIN1, PLOD2, PLP2, PLXNA2, PPID, PRDX4, PRPS1, PSTPIP2, PTCH1, PTGER4,
PTGIS, PTPN7, PTPRN2, QKI, RAB33A, RAC2, RARRES2, RASGRP1, RASSF2, RBM3, RBP1, RESF1, RFTN1, RHOBTB3, RHOH, RIOX2, RNASE6, RPS4Y1, SCGB2A1, SELL, SELPLG, SERPINE2, SFRP4, SHMT2, SLA,
SLC1A3, SLC25A6, SLC39A14, SLC4A4, SMC5, SMURF2, SMYD2, SPAG16, SPART, SPINK1, SRPRB, STAR, SULF1, SULT1C2, TAGLN2, TCAF1, THBS1, THBS4, TNFAIP8, TNIP1, TOMM34, TOPBP1, TOX3, TP53, TPPP3,
TRAF5, TRAPPC3, TRIM68, TSPAN5, TSPAN8, UBQLN2, UXT, VAPB, VDR, VLDLR, VPS28, WASHC4, WIPF1, XAF1, ZC2HC1A, ZKSCAN1, ZNF226, ZNF302, ZNF586

Down-regulated or lower (248):
PDE4D, NR2F1, C3, ADCY9, CAST, ZBTB18, SPOCK1, ABCG2, RTL8C, DNAJC12, SLC7A8, PAN2, NINJ1, GAL, CSF3R, JAG1, KRT7, HS2ST1, ZFP36L2, SV2B, FGA, NAV2, ARG2, KRT17, PDGFD,
MXI1, REG1B, TRIM29, HSPA1A, HMGN3, CRHBP, TNFRSF10B, GPRC5A, FOLR1, ABAT, SLC16A1, ADD3, MSLN, SLC39A8, RRAS2, FGG, MAGEA6, SEMA5A, CFB, CRELD2, PCCA, GNAS, FKBP5, PON2, PLXNB2,
FADS3, KCNJ16, CDH1, CP, KLHDC2, IRS2, CLASP1, SLC24A3, AQP3, VCL, LDOC1, ADCY1, COL6A2, ARMCX3, XPNPEP1, CBS, GNA11, SELENOP, INSR, CGA, DNAJA3, MAFB, PIK3R1, CELSR2, FTH1,
STXBP1, ITIH2, PF4, ELANE, EDNRB, ALB, NTS, IGSF1, NTRK2, GAS7, EPCAM, VTCN1, PPL, KRT5, TBL1XR1, CLDN10, YME1L1, S100A8, RAB13, ANKRD28, CEBPB, PCP4, TSPAN4, TIMP3, UQCRH,
MAVS, PLIN2, STUB1, TNFRSF21, LRP4, TFPI, CCL5, CLU, KAZN, LRRC17, PRKCA, TACSTD2, MUC16, GHR, GSTM3, HGSNAT, HMG20B, METRN, NPTXR, SAT1, TBC1D16, APOB, CXCL14, SERPINA1, KRT13,
TOB1, FGFR2, SPARC, TNC, CX3CL1, IRAK3, CTBP2, CD55, GPD1L, NCK1, WDTC1, MAGEA1, FAM107A, MYH10, FARP1, IGFBP1, CPS1, SDC3, CD9, CCNB1, RIPK4, TSC22D1, ZNF512B, FASTKD5, LMO2,
RAI2, ADAMTS1, BSCL2, DLK1, LTBP3, MT1H, KRT18, HAMP, LAMC1, TSPYL5, CASP10, NID1, MST1, MXRA7, GOLGA8A, CXADR, DSP, PPM1H, TP53BP2, NNMT, MSRB2, CAMK2N1, SH3TC1, PALM, CDKN1A,
PPP2CB, DFFA, SYNM, AZU1, NEBL, RAP1GAP2, SERPING1, ASPN, MFN2, APPBP2, TBL1X, PPARGC1A, HBZ, GABRP, ALOX5, ISYNA1, LGALS3, AFF1, RBPMS, SVIL, TPD52L1, MAGEA3, FN1, JCHAIN, ID1,
ECM1, MICAL2, SIK1, CEACAM7, DEFB1, SLC6A14, PROS1, SUPV3L1, ZBTB16, JOSD1, PHF20, ARHGAP29, CDK6, TCIM, CRISPLD2, GAREM1, STAB1, MT1X, MKNK2, ZMYM2, TNFRSF1A, ELF3, FGB, PRPF4, PACSIN2,
MT1G, CFD, KRT19, CYP4B1, BMP2, TIMP2, CTSB, ARPP19, LMO3, ATG2A, MMP7, PHF10, AHSG, SERPINB9, COL4A5, PPBP, SLC30A1, PRAME, L1CAM, SRSF4, PTGS2, PLAAT4, HDAC1
